Organism: Homo sapiens
Source: BioGRID ORCS
Library: Avana (CRISPRn, knockout, Cas9)
Format: Pool, negative selection
Genes scored: 17670
Analysis: CERES
Hit criterion: Score.2 (FDR) < 0.05
Study: Meyers RM (2017), PMID 29083409

Hits (2019):
PSMB6 RAN RPL37 RPL23 RPL12 BUB3 ATP6V1B2 EEF2 DPAGT1 AIRIM RRM2 CDC123 SNRPB RACK1 YRDC GTF3A PSMB3 POLR2L SNRPD1 RPS13 DBR1 PSMD7 SNRNP200 NIP7 MYC
SFPQ FARSB PSMD14 PCNA RPL4 CCND1 RPP21 RPS6 HNRNPK UTP4 WEE1 RRM1 SARS1 SRSF7 SS18L2 ATP6V0C MED30 PSMA3 TXNL4A TRMT112 CDCA8 POLR2J CDK7 NUDT21 PLK1
KPNB1 WDR43 SRSF2 SNRPE EIF2S1 RPL11 FAU TBC1D3C COPB1 RPL9 NCAPG LSM2 GINS2 MASTL RUVBL1 KIF11 RAD9A TXN FBL RPS11 CHEK1 COPS6 RPLP0 WDR82 RPS9
ETF1 CHAF1B SNRPF SBDS CCT4 RNGTT POLR2I PRELID1 DDB1 ELOB VPS25 RPL31 RPS20 SYS1 YARS2 POP5 RPL18 LSM8 POLR2E NCBP2 CDAN1 GEMIN5 RPL10A RPL27 ZMAT2
CDC45 ZPR1 SPC24 POLR2D GSPT1 PPWD1 HSPE1 DAD1 ATP6V1G1 RNPC3 SNRPD2 RPS15A NEDD1 VHL DONSON NELFB ESPL1 ELP5 ALG2 SRBD1 SNRPA1 SOX10 THAP1 MIS18A UBE2M
SF3B5 TOP2A DTYMK RPP40 RPS3 TIMM10 PSMB4 LYRM4 CPSF4 CDC23 LONP1 NUP43 TUBB UTP15 SCAP DYNLRB1 RPS29 PSMA6 PRPF38A CDC5L PSMA1 EIF3E LRR1 SF3B1 ATP6V1F
CCT3 PRPF38B CIAO3 PDCD2 POLR3A TUT1 SMU1 U2AF2 AFG2B CSNK2B ZNHIT2 POLR3K SF3B4 SLC39A7 TCP1 DDX49 ATP1A1 PRPF31 PSMA5 WDR75 RPS8 POLR1C RPAIN RPL7A NACA
PAFAH1B1 DNAJC9 SMG1 RPL17 POLR2C RPL27A PHF5A RPA2 DUT CDC20 HSPA5 PRPF8 ATP6V1A RPS3A SF3A2 TBCB ORC6 RPL13 POLD3 SOD1 LETM1 CDK1 DDX56 SMC4 TAF1C
PPP1R2 PAK1IP1 RPS24 RPL18A OSGEP EIF3G RRN3 DNAJC17 DHX37 RPL24 LUC7L3 RPS19 PFDN2 SNRNP25 RPS16 HAUS1 ANKLE2 INTS3 RPLP2 BUD31 HEATR1 CIAO2B SBNO1 ANAPC4 ARMC7
PRPF19 LTO1 MAK16 NFS1 SUPT6H DTL AARS1 TINF2 BRF2 CDC16 WDR18 CIAO1 HNRNPC INTS6 PDCD11 COPG1 PPP2R1A GPN2 CDC7 RPL8 WBP11 EIF5 SF3A1 SMC2 PSMG4
CHMP6 RPS14 DARS1 SRSF3 RFC3 FERMT2 ATP2A2 RPS28 RPL36 HYOU1 INTS5 YARS1 DDX41 SPCS3 ATP6V0B PFDN1 MRPL57 VCP SEC61A1 HINFP NDC80 ST20-MTHFS BIRC5 EIF3A CENPW
EIF6 RBM22 SF1 EXOSC4 TUBGCP2 RPS27A MVD CTCF NUS1 SDE2 XPO1 CHMP4B PGD USP5 LSM7 TAMM41 NCAPD3 POLR2B SAP30BP RIOK2 RBM25 ZBTB11 POLE2 CLTC POP7
SUPT5H SMN2 TARS1 TIMELESS XRCC6 SNAPC1 MAT2A RUVBL2 GINS1 COPS5 NOL10 TAF6 RPP30 TERF2 KRR1 ELP1 PSMG1 COPB2 CDC27 EXOSC8 RPL19 SPOUT1 RRS1 PSMG3 HDAC3
PDAP1 NSF PELP1 SRFBP1 KIF23 ANAPC11 EIF2B2 UBL5 XAB2 EEF1A1 SF3B3 SAE1 RACGAP1 RSL24D1 MARS1 NXF1 PRIM1 MARS2 WDR74 NUP93 PMPCB MMS22L PSMA7 POLR3H PDRG1
TAF5 PCBP2 HSPA9 EXOSC6 THOC3 IMP3 PPP1R12A YJU2 GARS1 THOC1 POLR2A RPS12 EIF4A3 H3C15 SNAPC3 PC ILF3 INTS11 IK DHPS DPH3 RMP64 ACTR2 CLNS1A EGLN1
WDR5 NOP56 SAP18 EBNA1BP2 EIF2B3 CHMP2A HAUS5 RPL23A PAM16 SPC25 PSMB5 CCNH CACTIN PTPA DCTN5 PSMA2 CHMP5 PSMD3 TBCC RFC2 SMARCB1 NOC3L HSPD1 MED6 KDM2A
SNRPG NCAPG2 BUB1B PUF60 RPL7 ACTL6A DNM2 DHX15 TAF8 PMPCA ARL2 UTP20 KTI12 PRPF6 BYSL PSMD4 MED11 RPL32 PRMT5 INTS9 CHERP TSR1 SNRNP27 POLR1A NCBP1
NAPA DHX33 RPE CCT2 MRPS23 TOMM40 WNK1 PMF1 PPP6C SMC3 CNOT3 BMS1 RBM8A CDK4 KARS1 GRPEL1 KANSL3 GMPS POLR1F FXN GPN3 RNMT RAD21 SLU7 MRPL33
CDT1 SART1 PFDN6 EIF3CL STRAP TRIAP1 TBC1D3H MRPL21 USP7 EEF1G PSMC5 MED8 SOD2 ARIH1 CDK9 MDM2 CCNA2 POLE ROMO1 AURKB CDC37 SNAPC5 FAM25G NIFK RPL35
RIOK1 COASY CDC42 SSRP1 RBBP8 COPA RPS25 CRCP URI1 TTC27 CARS1 SRP14 GINS3 KIN FNTB TPI1 RPSA CENPK TRNT1 FEN1 OIP5 CEP43 RCC1 EIF1AD INTS12
PKM EIF3B INTS4 DDX42 ISY1 NSMCE3 NUP85 SNAPC2 UBTF CFAP298 HNRNPM AK6 ZNF830 MTOR RPL14 EIF2B4 SENP6 RGPD6 NHLRC2 MCM4 DYNC1H1 WARS1 GLRX3 UBC MDN1
PRMT1 H2BC11 PCBP1 RPL6 CTU2 SNU13 CDIPT NEDD8 RABGGTB CIAPIN1 YKT6 ELP3 RABGGTA RRP12 SSU72 NOC4L COX17 WDR12 CPSF1 NUTF2 EIF4A1 URB1 ANKRD20A2P MTBP CENATAC
UMPS RPL15 GTF2B INTS7 TMED7 XRN2 CCAR1 TPR MRPL43 BUD13 SF3A3 VPS13D NVL BDP1 MRPL16 CNIH4 MCM2 SEC13 NOB1 ALDOA DYNC1I2 BOP1 SON ISCA2 NAE1
LCMT1 HNRNPH1 RPIA PCF11 SNW1 PSMA4 EXOSC3 QARS1 DDX55 NARS1 RPN1 ELP2 KIF18A THOC7 CHAF1A PPP4C PSMD6 NOP16 PPP2CA PTK2 PGS1 WDR7 PSMD1 PSMC6 UTP3
NOL7 TRAPPC11 EIF3F SEH1L SETD1A DCLRE1B RBBP6 TBCA FCF1 SASS6 NDUFB10 NUP133 GEMIN6 USP36 SRP72 U2SURP TONSL NDUFB6 KCMF1 ERH VARS1 CDC6 RAE1 TOMM22 RPL5
DHX8 POLR2K NUP88 FDPS RPS15 RPA1 RBBP5 CSTF1 PYROXD1 SNRPC EPRS1 WDR55 NAA50 HARS1 SACM1L PAGR1 TANGO6 FAM86B1 VMA22 ZNF207 MTREX RBMXL1 ZC3H18 PSMD2 SHQ1
BUD23 RPL28 TRAPPC3 HIRA UBA2 LSG1 GTF2A2 ANAPC2 NOL6 CSTF3 ECT2 NDUFAB1 TRAPPC4 ILF2 TIPRL PSMC3 NMD3 SMNDC1 TELO2 CHORDC1 IARS1 DDX10 CCDC86 DHDDS MRPL4
ESF1 GUK1 GPN1 GRWD1 TLK2 BRAF UPF2 COG3 CENPA PHB1 CTDP1 PLA2G10 GFPT1 PHB2 HNRNPU VPS51 RBM14 IMP4 GFER UFD1 POLR2G POLR2H NRDE2 ZNF407 MCM7
MRPL49 TMEM258 PPP1R7 HARS2 TXNRD1 RNPS1 SNRNP70 CYCS KRI1 EXOSC10 CINP SUPV3L1 CENPN SYF2 CHCHD1 PAX3 CRNKL1 TIMCC TKT MRPL10 NAT10 NOP58 PPA1 CPSF2 PSMB7
EEF2KMT GLE1 MCM5 H2BC4 RPS18 PABPN1 EIF3M RPS2 DNAAF10 SNRPD3 SEPHS2 WDR46 BRD4 PPA2 DDX47 DMAP1 TRAPPC8 ALG1 NOP2 NPLOC4 IPO9 NHP2 PSMC2 ALG11 PWP2
COX7C FOXD4 PAF1 EIF2B5 MEPCE ELP6 RPA3 PHF12 ZFC3H1 LSM6 SNUPN FMC1-LUC7L2 NOL9 ECD MMS19 MIS18BP1 PRPF40A HMGCS1 TARDBP TRAPPC1 PTPMT1 GAR1 NUP205 CWC22 ATP5F1D
PPAN EP400 CPSF3 AP2S1 PPP1R10 PPP1R8 GTF2F2 RPL3 UBE2N UTP23 MRPL41 HAUS3 NR2C2AP MED17 GBF1 PSTK TAF7 GAPDH EIF4E ATR EXOSC1 EIF3I MED26 NFYC TSG101
NOP14 ERCC2 VPS28 POLD1 RPL26 RPL38 ZNHIT3 NMT1 BOLA2 DNM1L RFT1 UPF1 MPHOSPH10 PRPF3 SRSF1 RSL1D1 PAXBP1 FBXO5 NELFA POLR1H CEBPZ TNPO3 CFD MRPL17 MRPL15
PRC1 GTPBP4 ZSCAN20 MRPS12 ATP6V1E1 MAPK1 SART3 NDUFC2 SRSF11 MED22 POLR1B POLR1E SMARCE1 MFAP1 ZNF559 LSM4 TTI1 STIL SNRNP40 IPO7 NSMCE1 NBPF11 TRRAP TPT1 METTL3
CMPK1 RHOQ RNF4 RBM48 NPIPA1 DDX23 TRAIP CKAP5 PPIH GGPS1 HUS1 KANSL2 RPAP2 GPS1 MAD2L2 PPP6R3 U2AF1 MED19 TARS2 RPAP1 MRPS26 WDR77 RPL17-C18orf32 DNAJC11 EPN3
EMC3 BORA TLN1 DHX36 CMTR1 TSEN54 HSPE1-MOB4 NOM1 NDUFS5 MRPS5 PSMD12 INCENP SMG6 POLR3B DDX24 CUL1 MRTO4 DHX16 XPO5 MNAT1 CYC1 TRIT1 RPL37A RBM39 PTPN23
TTI2 EFTUD2 C1QTNF4 CUL2 PSMB2 PSMD11 PRPF4 SF3B2 TFRC MRPS9 SYMPK ARCN1 MRPL53 KEAP1 TBL3 LRPPRC LSM3 PDCD5 HAUS6 GLRX5 NAF1 RPS7 COPE YPEL5 NDUFB4
PDS5A CHCHD4 ABCF1 CCNB1 RBM17 NCAPD2 LENG8 MOCS3 OR4F4 TEX10 KAT8 NLE1 TIMM29 TPX2 TTC1 TTF2 UBR4 DNAJA3 NUBP1 MBTPS1 ACTR8 HAMP BRF1 ELOA3BP DIS3
HECTD1 SRP54 RNF20 RPS17 AKIRIN2 NUP160 RRP15 ZNF511 WDR3 ANAPC1 DCTN3 NUDC DDX54 COPS8 UBE2D3 UBR5 PPP1CA CRKL NRF1 H2AC13 YY1 URM1 INTS1 KLC2 METTL16
ZNF574 EIF3H BRD2 THG1L MVK AFG2A GMPPB MRPS16 RRP7A HAUS8 NMNAT1 PSMD13 SRCAP YBX1 NOTCH2NLA RPP25L H2BC13 MRPS18B PABPC1 MED28 DENR ELL VPS41 ARMC5 SNRNP35
E4F1 SDHD CHD4 HMGCR NOP10 NUP62 NDUFAF3 H2BC6 GTF2E1 NXT1 RPL7L1 UBE2I PSMB1 TOMM20 CSE1L TERF1 TUBB8 ILK MCM3 PMVK GPI BANF1 LIMS1 RFC5 PPIL4
ANAPC5 MRPS34 DOHH HYPK DDX21 MRPL27 NOC2L DHODH ZNF254 MIPEP AMD1 NRBP1 BRIX1 TRMT5 DDX6 CENPE NAA15 TIMM13 MST1 VMP1 GTF3C6 NUF2 MRPL55 INTS2 CFDP1
POLR3E TFAM MRPS24 CEP192 PFDN5 CWF19L2 SNF8 PHAX AARS2 RBM42 GEMIN4 ATP6V1H GTF2H1 H3C13 FIP1L1 ZMAT5 SMC5 SGF29 NAA25 WDHD1 AQR ABCG1 GINS4 DDX20 ISCU
RPL36AL AHCY GJA3 DR1 RPN2 NPAT ANAPC13 PIK3C3 EIF3D VCPIP1 UQCRFS1 MED1 ACTR6 CLP1 NCAPH2 CAPZB NDUFB8 SEC61B DCTN6 TEN1 KCTD10 VIRMA PCID2 RAD17 SLC7A5
THOC5 PSME1 MRPS6 MRPS21 PNO1 NUP107 ZNG1B BCLAF1 PLK4 EIF5A NUMA1 PNPT1 RARS2 XRCC5 ARGLU1 NDUFA2 KRTAP4-2 DDX18 MED7 PRELID3B ATP5ME BUB1 TICRR ALG14 PWP1
PPARGC1B SRRM2 AQP7 CPSF6 ANKRD49 COPZ1 ST20 PRRC2A EARS2 GEMIN7 USPL1 UBA3 PTBP1 MRPS11 ACSL3 AFG3L2 TAF1D NOPCHAP1 UBE2L3 DDOST OR1J1 MCM6 TUBA1B SLC7A6OS IPO13
PPIL1 TSLIG3B CHCHD2 PDCD6IP SRP19 UFM1 MIMS1 RPLP1 POLA2 IARS2 ADSL TIMM22 PTDSS1 MRPS22 SRSF6 SCD XRN1 RBAK-RBAKDN TMA16 KAT5 ALYREF SOCS3 CENPH POLG2 ZNG1C
AHCTF1 RPS5 RBM28 EXOSC2 PELO MYBBP1A MRPL38 EWSR1 ZNF382 NDOR1 SCFD1 NDUFB7 RTCB CFL1 DHFR KRABD5 CHKA NDUFS1 SGO1 KIF2C VMA12 729574 UQCRC2 MITF ZNF442
MRPS31 FAF2 NDUFS3 INTS10 ARHGAP11B ELAC2 TMCO6 TSEN34 ADAT2 SNIP1 ZC3H8 PPP2R3C MRPS18A CAD ZWINT TAF1B ING3 NUP214 XRCC3 HNRNPA2B1 MED18 UXS1 COX11 PI4KA YEATS4
MRPL32 RAC1 SMG5 SARS2 TOPBP1 FGF10 H2AC20 TAF10 PPAT MOG COPS4 TIMM44 PTCD3 WDR25 RCC1L AAMP MRGBP PAXIP1 STX5 DCTN2 RPP14 MED25 H2AC4 RANGAP1 UBAP1
FDXR GTF2H4 STAT5A HEMK2 GNL2 YTHDF2 SOX9 CDK2 RRP1 MAU2 EMC7 RANBP2 DDX1 SEM1 GOLGA6A TTK MRPL48 PPRC1 DDX51 SRPRB MTPAP STN1 MRPS35 TTC4 MRPL14
NDUFA6 GTF2A1 TOR2A RAD51D MED9 NOA1 CDCA5 NUP153 TBCE ACTR1A SURF6 GALP BARD1 NDUFS8 ZNF492 FARSA COA7 PGAM1 FNBP4 INTS8 SLC25A3 LIAS CTU1 EPOP MRPL19
EIF2S2 NBPF3 SUMO2 TRAPPC5 PSMD8 ABT1 LARS1 THAP11 NDUFA8 FBXW11 POP1 ABCE1 RPL34 SMG8 H2AC14 RPF1 DDX11 NOLC1 RBM19 MRPL39 EXOSC7 STRN MCM3AP PPME1 AURKA
METAP2 ATP5MF CENPT CCT8 SPCS2 NOL8 ATRIP EXOC8 TMX2 NOP9 ZNF763 EXOC1 COX6C CENPC DRAP1 NDUFS2 VDAC1 TUBG1 SRRT TRA2B HSD17B12 LSM11 TCOF1 H2AC12 POLR3F
HAUS4 PPP1R15B MRPL23 HSCB BCS1L UTP11 NUBP2 ATP5F1B CTR9 TEDC2 CWC27 IFITM3 MLST8 MRPL13 AP2M1 TUBA1C GTF3C2 DOLPP1 PSMG2 BAP1 DDX59 RPS19BP1 METTL17 BANP ZC3H7A
IPO11 AATF LRRC37A3 RPP38 MRPL34 SUGP1 ASB4 RNF40 RPS23 POLR3D PYM1 EIF4G2 NUP98 ARGFX NSA2 PNN RPUSD3 METAP1 TOP3A NCAPH NOL12 MED20 BORCS7 CYB5R4 ZCRB1
MRPS30 ZCCHC9 NELFE COQ4 BPTF AURKAIP1 TBL1XR1 DICER1 ELOA NKAPD1 IMPDH2 MSTO1 DAXX RMND5A CEP131 RPTOR RBBP4 SIN3A METTL14 NDUFA11 OTOP1 NASP PET117 UROD TSFM
PCYT1A CDC40 EIF2B1 SNAPC4 NDUFAF7 EIF4B TSC2 PRDM10 MRPL35 SFSWAP DLG1 PPM1G PREB PPM1E MAP3K11 POLD2 UQCRH MRPL28 ATL2 MED21 BRCA2 USF2 COG8 STX18 DOLK
EXOSC5 NDUFC1 NFYB VPS29 MRPL50 HSPA14 GTF3C4 GTF2H2C GNL3 PEA15 PGLS MRPS10 OR2A1 RNASEH2C NFRKB TGS1 TRIM49B TUBGCP4 EXOC2 TYMS LINC03124 PPP1CB SRRM1 MRPL18 RMI1
TSPYL5 UBE2C RAD1 EIF4G1 SARNP IRF4 UTP18 ETV5 SUPT16H NUP54 NCOA4 RPAP3 SETD2 COX5A MZT1 RCL1 ACTR10 RBM4 ZNG1E RPF2 POLR2F KRTAP5-7 RAD51 DPY19L2 JAZF1
MRPS7 ERAL1 COQ2 EIF1 DYNLL1 PAICS PFN1 TCERG1 SNX32 PRPF18 ORC1 NUCB1 ZBTB17 TUBE1 USP8 HAPSTR1 MICOS10 NPIPA5 ASF1A C19orf53 ARL4D SRPRA BORCS5 TLCD1 GNB1L
WBP1 RTRAF SEPSECS TSEN2 CBFB RPRD1B NDUFAF8 YAE1 UQCRC1 MRPL12 SNRNP48 IFITM2 ISG20L2 TBCD FIBP WDR70 MANF DPY30 LIPT1 H2AZ1 ACLY FDX1 SDHC CTPS1 OSTC
DUSP10 DNAJC8 DFFB TEDC1 ZNF217 CCT6A CHMP3 NBPF15 PSPC1 SEC61G GFM1 MED29 SRF GTF3C1 GOT2 GET3 DNAJC13 POT1 ANKS6 COX10 TAF2 CDK11A MRPL51 RUMY2 SEC63
CENPX NUDT4 TP53RK OR7A10 SIVA1 SUGT1 TNS3 HNRNPR ZNF816-ZNF321P CCDC85B CCDC174 FDFT1 RPL13A TSC22D2 SKP1 RSAD1 PLRG1 CCT5 KIF18B CFAP20 NPB CRAMP1 MPC2 MUS81 COX5B
PDCD7 URB2 FNTA FASN CLSPN FAF1 MRPS14 NSL1 TWNK PPIL2 HNRNPL ZNF236 DDX27 LTV1 KATNB1 NDUFB9 H2AC7 C1QBP ACD NDC1 PFDN4 OR2T3 ENO1 SEC16A EMSY
DDX46 NPM1 ZBTB35 TRIM49C SRSF10 RTTN DDX39B LCE1C AASDHPPT PSMF1 PPP1R11 TM7SF2 MED24 CCP110 CTNNBL1 CXXC1 ACACA LRFN4 UBE2H XRCC1 DHX29 POLR1G GET1 NDUFA5 GPR137
H2AC18 OR9G1 CAMLG ZNHIT6 CASC3 PDE12 TSSK6 BRMS1 OVGP1 FEM1B SPRING1 MCMBP PSMC1 ELP4 ARFRP1 NAA30 COPS3 PPIA KBTBD4 RTF1 NSMCE4A TOE1 MTG2 NUCLEOLIN FAM32A
GTF3C5 NOP53 POTEG AP1G2 MRPL9 TAF3 LYRM2 NAA20 OR7D4 NUP155 NDUFV2 NPIPB6 ZNF468 RPL41 NAA35 CAPN1 PNKP IFT70A PGP CDC26 CARNS1 ASF1B LAMTOR4 GOSR2 TUBGCP3
PPP2R2A TUBGCP5 SRP9 EMC1 SCAF4 FTSJ3 PITPNM1 H4C12 PSG8 MAX DUSP4 UQCRQ SLC25A26 ANKRD18A SLC25A10 DARS2 MRPS28 NPIPB5 REV3L NDUFB3 H2BC14 PSMC4 GLI1 YPEL3 SAP130
RAC3 DIMT1 PABIR1 RSRC2 SYNCRIP MEN1 NAPG CS TICAM2 CLCC1 DDX5 COX15 KLHL11 TXNDC17 MAEA CYP2A13 MFN2 CCDC59 NAA40 IPPK MAPRE1 BLTP2 COX16 TPP2 VPS33A
NISCH ARHGAP11A FSAF1 SKIC8 YTHDC1 MYCBP CDC73 STON1-GTF2A1L H2BC3 DPH2 COX19 RBM15 COA3 CPNE7 OR2T5 POC1A ARID1A OGA UQCRB VARS2 UBA52 COX4I1 BRD8 GCN1 TADA2A
SKP2 FARS2 POLRMT ATG2A PKMYT1 SLC7A1 ZZZ3 MTRNR2L8 SYVN1 ACIN1 WDR48 TMED8 SPATA31A6 NDUFA10 TADA3 OLFML3 PARS2 RNF168 DEK TAF4 CCS ARHGAP9 AGAP6 SMG7 CDK12
GRSF1 UNC50 LARS2 AHCYL1 CABP4 FRG2 DLD PRKRA KIF14 MRPL36 PCNX3 TRPM7 BATF2 H3-3A GCSH TDP2 MAD2L1BP MED16 MRPL54 MRPS27 SLC25A1 EXOC4 HJURP RGP1 SDHAF2
RAPGEF2 RFK TMED2 XPR1 PITRM1 OR5K2 GIGYF2 FPGS COA6 FANCF POLR3C SLC3A2 PES1 PDCD6 NSMCE2 STIMATE-MUSTN1 ZNF676 OSBP ARF4 DERL2 SMARCA5 NDUFB2 NAGLU MTCH2 RPUSD4
RNF14 ANKRD17 POGZ MRPL45 TBC1D3F DPPA5 TRIM9 COG6 TFPT LTB4R2 CENPP RBM5 PRAMEF5 METTL1 UBE2Z EFL1 EEF1E1 MCRS1 THAP12 COQ7 BBS1 REX1BD WARS2 PDPK1 VRK1
INO80B ZDHHC24 UBQLN4 ELAVL1 SETDB1 BCCIP TFIP11 DDX19A EFEMP2 ANKRD36 SEPHS1 EXOC5 TEAD3 SRP68 SUDS3 CST6 SMC6 TACC3 OR1E2 ATP6V1D TIMMDC1 TBC1D3B PRORP SLBP OR4F21
UBE2O MRPS25 MRPL3 SEC62 CGB5 ADRM1 YEATS2 TRMT61B RMI2 MRPS2 BTF3L4 QRSL1 FAAP20 KRT10 INS RBM4B SCAF1 WDR1 SETD5 ATP6V1C1 C16orf86 TAF12 EXOC3 RFC4 CHMP1A
XXYLT1 GRK2 SAMM50 CDK6 YJEFN3 SLC39A5 CCDC137 ZFP69B SNRPA SPDYE2 HSF1 MED4 CHMP7 GSTT2B EXT2 GEMIN2 ESPN LSM5 ISYNA1 RHOA KRTAP4-7 PGM3 CYP27B1 EDAR CUL3
DSN1 PLGLB2 WDR83 TRIM28 HOXD13 CSNK2A1 SREBF1 PFKFB4 GTF2H3 QRICH1 ATIC EML2-AS1 MICOS13 DPF2 NBEAL1 FKBP3 EIF5B OVCA2 PPCDC HIF1AN CD2BP2 MRPL44 MIEN1 ANO1 C2orf68
RNASEH2A YPEL4 NOL11 ARPC4 TMEM134 MRPL37 SLC35B1 MRPL46 SMARCA4 MYEOV BCAR1 UCHL5 RANBP3 TTF1 THUMPD1 RNF8 UBQLN1 CACNB3 LSM12 OGFOD1 OR2A4 FPGT-TNNI3K IRF2BP2 POLG TTC14
PXN TMEM97 PPY TRPC4AP CNOT2 EDC4 LRRC37B BCKDHB ANKRD11 PIGS COPS2 NDUFAF1 FOXL2 UBA5 MED27 MRPS18C MPC1 NDUFS7 PRRC2C

Screen: Cell-essential genes in WM1799
To identify gene hits at an FDR < 0.05, ORCS estimated FDRs for the CERES Avana dataset using customized gold-standard positive and negative sets of genes. The custom positive set included genes essential in at least 90% of cell lines in both the CERES Avana dataset (PMID:29083409) and the 10 lines included in Bertomeu et al. (PMID:29038160). The custom negative set included genes essential in zero cell lines from one of the two datasets and in <=10% of the other dataset.
Cells: WM1799 (Melanoma Cell Line)
Setup: Timecourse, 21 Days
Phenotype: cell proliferation
